Set: LY-294002-1065
Species: Homo sapiens
Database: Harmonizome dataset CMAP Signatures of Differentially Expressed Genes for Small Molecules
Set type: small molecule perturbation
Association: gene-small molecule associations by differential expression of gene following small molecule perturbation
Measurement: gene expression by microarray

Increased expression (98):
AAMDC, ADARB1, ANKRA2, APOLD1, APPBP2, ARHGAP29, ARID4A, ATXN3, BBS7, BCL6, BNIP3L, BRD8, BRWD1, BSDC1, BTG1, CALCOCO1, CBFA2T2, CCDC28A, CCNG2, CEP68, CIRBP, COQ8A, CRELD1, CYP1A1, DNAJB4,
DNAJC16, ELF4, ERCC5, FAM174B, FLJ42627, FOXN3, GLYR1, GRB7, H2AC11, H2AC25, H2AC6, H2AC8, H2BC10, H2BC12L, H2BC21, H2BC5, H2BC7, H2BC8, H2BC9, H3C10, HAUS3, HBP1, IRS2, KDM3A, KDM4B,
KLF5, KLF9, KLHL24, LETMD1, LGALS8, MARF1, MNT, MT1G, MXD4, MXI1, N4BP2L2, NBR1, NEDD9, NSD3, NUDT13, OGA, PAQR6, PCMTD2, PCYOX1L, PINK1, RNF19A, RPS6KA5, RSRP1, SERINC1, SERPINB1,
SIKE1, SLC35A5, SLC35E2A, SMAD3, SPSB3, STON1, TFDP2, TGFBI, TMCO6, TRIM23, TUFT1, TXNIP, UBE2H, WDR19, WIPI2, YPEL5, ZBED8, ZKSCAN1, ZNF277, ZNF33B, ZNF451, ZNF580, ZSCAN32

Decreased expression (100):
DTL, PHLDA2, CTSD, TLCD3A, TIMCC, FOXC1, P2RX5, DENND1B, PPAN, NMI, TRMT13, HSPA2, GDPD3, CHPF, RAI14, ADORA2B, CCNE1, LRFN4, IER3, GRWD1, INAVA, DTWD1, SALL2, EPHA4, P2RY2,
C2CD2, PFDN1, GINS1, POLE2, PTGES2, HSPA1A, CCDC86, AKR1C2, PAGR1, MIR22HG, IPPK, PRPF8, EHD4, RAPGEFL1, NHERF1, BAX, MYD88, FCHSD2, PRR15L, CUTC, RRS1, CWF19L1, CKB, CCNE2, NES,
STK39, URB2, RHOBTB1, EIF2B3, NACC2, PDZRN3, TEAD4, RRP1, MCM9, SYTL2, EGR3, SFN, UTP20, DVL1, ACTR3B, ERCC6L, GJA1, CDR2L, UTP18, PAK1IP1, RPP25, FPGS, VPS54, SPAG1, ASTE1,
ZIC1, SLC16A6, COQ3, POTEKP, SPC25, AMOTL2, GHR, MLLT11, CTPS1, FAIM, METTL18, UBE2NL, CHORDC1, SPATA2L, TRIB3, CYBC1, TSEN2, TMEM268, P2RY6, HSPA4L, ZNF587, FERRY3, FHOD1, AIRIM, NOL6
